AB-21-CI37_10uM
Homo sapiens, Harmonizome dataset NIBR DRUG-seq U2OS MoA Box Gene Expression Profiles

Dose=10uM, Deferoxamine (Novartis, 2973)

Link: https://pubchem.ncbi.nlm.nih.gov/compound/2973
Set type: drug perturbation
Association: gene-drug perturbation associations by differential expression of gene following drug perturbation
Measurement: gene expression by RNA-seq

Increased expression (6):
TPI1 RHOG RNF138 LOC112694756 PGK1 GAPDH
